glipizide-1926
Homo sapiens, Harmonizome dataset CMAP Signatures of Differentially Expressed Genes for Small Molecules

Set type: small molecule perturbation
Association: gene-small molecule associations by differential expression of gene following small molecule perturbation
Measurement: gene expression by microarray

Increased expression (99):
- OR2H2 (olfactory receptor family 2 subfamily H member 2)
- PIGV (phosphatidylinositol glycan anchor biosynthesis class V)
- AKR1C2 (aldo-keto reductase family 1 member C2)
- SMG5 (SMG5 nonsense mediated mRNA decay factor)
- ARPC4 (actin related protein 2/3 complex subunit 4)
- RUNX1 (RUNX family transcription factor 1)
- TMED9 (transmembrane p24 trafficking protein 9)
- HPS1 (HPS1 biogenesis of lysosomal organelles complex 3 subunit 1)
- NUDT1 (nudix hydrolase 1)
- TGFB1I1 (transforming growth factor beta 1 induced transcript 1)
- CCRL2 (C-C motif chemokine receptor like 2)
- ANKZF1 (ankyrin repeat and zinc finger peptidyl tRNA hydrolase 1)
- SCARA3 (scavenger receptor class A member 3)
- KLF6 (KLF transcription factor 6)
- SLC30A5 (solute carrier family 30 member 5)
- CPT2 (carnitine palmitoyltransferase 2)
- DENND2A (DENN domain containing 2A)
- USP5 (ubiquitin specific peptidase 5)
- FCGRT (Fc gamma receptor and transporter)
- PTPN18 (protein tyrosine phosphatase non-receptor type 18)
- RXRA (retinoid X receptor alpha)
- ZNF778 (zinc finger protein 778)
- TTLL4 (tubulin tyrosine ligase like 4)
- DCXR (dicarbonyl and L-xylulose reductase)
- PCSK7 (proprotein convertase subtilisin/kexin type 7)
- PAK4 (p21 (RAC1) activated kinase 4)
- MACROH2A2 (macroH2A.2 histone)
- CD2BP2 (CD2 cytoplasmic tail binding protein 2)
- ERCC2 (ERCC excision repair 2, TFIIH core complex helicase subunit)
- SPATA2 (spermatogenesis associated 2)
- RAB11B (RAB11B, member RAS oncogene family)
- CYB561 (cytochrome b561)
- HFE (homeostatic iron regulator)
- RFXANK (regulatory factor X associated ankyrin containing protein)
- ADA (adenosine deaminase)
- GBX2 (gastrulation brain homeobox 2)
- CALD1 (caldesmon 1)
- SLC38A12 (solute carrier family 38 member 12)
- HOXB13 (homeobox B13)
- ARL4C (ARF like GTPase 4C)
- STK10 (serine/threonine kinase 10)
- CUEDC1 (CUE domain containing 1)
- KCNQ1 (potassium voltage-gated channel subfamily Q member 1)
- CIZ1 (CDKN1A interacting zinc finger protein 1)
- TMEM120B (transmembrane protein 120B)
- EPN3 (epsin 3)
- SAMHD1 (SAM and HD domain containing deoxynucleoside triphosphate triphosphohydrolase 1)
- ZNF211 (zinc finger protein 211)
- ARID5A (AT-rich interaction domain 5A)
- PRKG2 (protein kinase cGMP-dependent 2)
- ADAP2 (ArfGAP with dual PH domains 2)
- PTGS1 (prostaglandin-endoperoxide synthase 1)
- ASB6 (ankyrin repeat and SOCS box containing 6)
- KIF5A (kinesin family member 5A)
- MINK1 (misshapen like kinase 1)
- PLXNB2 (plexin B2)
- POU5F1B (POU class 5 homeobox 1B)
- SRGAP2 (SLIT-ROBO Rho GTPase activating protein 2)
- SPN (sialophorin)
- AXIN1 (axin 1)
- QTRT1 (queuine tRNA-ribosyltransferase catalytic subunit 1)
- NME5 (NME/NM23 family member 5)
- CLDN3 (claudin 3)
- DTNA (dystrobrevin alpha)
- SNAPC4 (small nuclear RNA activating complex polypeptide 4)
- TPRA1 (transmembrane protein adipocyte associated 1)
- VAC14 (VAC14 component of PIKFYVE complex)
- ENG (endoglin)
- CPTP (ceramide-1-phosphate transfer protein)
- SLC1A3 (solute carrier family 1 member 3)
- BIK (BCL2 interacting killer)
- NUP205 (nucleoporin 205)
- PIN1 (peptidylprolyl cis/trans isomerase, NIMA-interacting 1)
- RUSC2 (RUN and SH3 domain containing 2)
- CPE (carboxypeptidase E)
- TMEM161A (transmembrane protein 161A)
- SMO (smoothened, frizzled class receptor)
- SNAPC2 (small nuclear RNA activating complex polypeptide 2)
- MMP25 (matrix metallopeptidase 25)
- INA (internexin neuronal intermediate filament protein alpha)
- SEC14L1 (SEC14 like lipid binding 1)
- ATXN2 (ataxin 2)
- GTF3C1 (general transcription factor IIIC subunit 1)
- ENOSF1 (enolase superfamily member 1)
- SUGP1 (SURP and G-patch domain containing 1)
- DECR2 (2,4-dienoyl-CoA reductase 2)
- PNO1 (partner of NOB1 homolog)
- APOC1 (apolipoprotein C1)
- ACBD4 (acyl-CoA binding domain containing 4)
- CHAC1 (ChaC glutathione specific gamma-glutamylcyclotransferase 1)
- CYFIP2 (cytoplasmic FMR1 interacting protein 2)
- CDH2 (cadherin 2)
- MICALL1 (MICAL like 1)
- RAB4B (RAB4B, member RAS oncogene family)
- SREBF1 (sterol regulatory element binding transcription factor 1)
- KLK12 (kallikrein related peptidase 12)
- AEN (apoptosis enhancing nuclease)
- PRKCSH (PRKCSH beta subunit of glucosidase II)
- BBLN (bublin coiled coil protein)

Decreased expression (99):
- ABI1 (abl interactor 1)
- ACAP2 (ArfGAP with coiled-coil, ankyrin repeat and PH domains 2)
- AIRIM (AFG2 interacting ribosome maturation factor)
- AMOTL2 (angiomotin like 2)
- APPL1 (adaptor protein, phosphotyrosine interacting with PH domain and leucine zipper 1)
- APTX (aprataxin)
- ARGLU1 (arginine and glutamate rich 1)
- ARHGAP5 (Rho GTPase activating protein 5)
- C5orf22 (chromosome 5 open reading frame 22)
- CD302 (CD302 molecule)
- CDC73 (cell division cycle 73)
- CHORDC1 (cysteine and histidine rich domain containing 1)
- CHPF (chondroitin polymerizing factor)
- CPOX (coproporphyrinogen oxidase)
- CRY1 (cryptochrome circadian regulator 1)
- CSGALNACT2 (chondroitin sulfate N-acetylgalactosaminyltransferase 2)
- CWC25 (CWC25 spliceosome associated protein)
- DCPH1 (damage control phosphatase 1)
- DDIT4 (DNA damage inducible transcript 4)
- DMXL1 (Dmx like 1)
- DNA2 (DNA replication helicase/nuclease 2)
- DNAJA4 (DnaJ heat shock protein family (Hsp40) member A4)
- DNAJC3 (DnaJ heat shock protein family (Hsp40) member C3)
- DPYD (dihydropyrimidine dehydrogenase)
- DSN1 (DSN1 component of MIS12 kinetochore complex)
- EMC2 (ER membrane protein complex subunit 2)
- ERMP1 (endoplasmic reticulum metallopeptidase 1)
- FBXL2 (F-box and leucine rich repeat protein 2)
- FBXO5 (F-box protein 5)
- FZD6 (frizzled class receptor 6)
- HACD2 (3-hydroxyacyl-CoA dehydratase 2)
- HMGB2 (high mobility group box 2)
- HNRNPH2 (heterogeneous nuclear ribonucleoprotein H2)
- ISCU (iron-sulfur cluster assembly enzyme)
- JRKL (JRK like)
- KIAA0753 (KIAA0753)
- KIF18A (kinesin family member 18A)
- KIF20B (kinesin family member 20B)
- KIF23 (kinesin family member 23)
- KLC2 (kinesin light chain 2)
- KLF10 (KLF transcription factor 10)
- KRCC1 (lysine rich coiled-coil 1)
- LRCH3 (leucine rich repeats and calponin homology domain containing 3)
- MICU2 (mitochondrial calcium uptake 2)
- MID1IP1 (MID1 interacting protein 1)
- MINDY3 (MINDY lysine 48 deubiquitinase 3)
- MORC3 (MORC family CW-type zinc finger 3)
- MPP3 (MAGUK p55 scaffold protein 3)
- MYL12B (myosin light chain 12B)
- NCBP3 (nuclear cap binding subunit 3)
- NDFIP1 (Nedd4 family interacting protein 1)
- NEK7 (NIMA related kinase 7)
- NOD1 (nucleotide binding oligomerization domain containing 1)
- NUP153 (nucleoporin 153)
- NUP43 (nucleoporin 43)
- OGFRL1 (opioid growth factor receptor like 1)
- ORC2 (origin recognition complex subunit 2)
- OSTM1 (osteoclastogenesis associated transmembrane protein 1)
- PARG (poly(ADP-ribose) glycohydrolase)
- PCMTD2 (protein-L-isoaspartate (D-aspartate) O-methyltransferase domain containing 2)
- PDCD10 (programmed cell death 10)
- PRELID3B (PRELI domain containing 3B)
- PSPH (phosphoserine phosphatase)
- PTTG3P (pituitary tumor-transforming 3, pseudogene)
- QTRT2 (queuine tRNA-ribosyltransferase accessory subunit 2)
- RNF11 (ring finger protein 11)
- RNF14 (ring finger protein 14)
- RNF141 (ring finger protein 141)
- RNF38 (ring finger protein 38)
- RPAP3 (RNA polymerase II associated protein 3)
- RPL23AP7 (ribosomal protein L23a pseudogene 7)
- SELP (selectin P)
- SH2D2A (SH2 domain containing 2A)
- SHCBP1 (SHC binding and spindle associated 1)
- SLC25A13 (solute carrier family 25 member 13)
- SLC25A24 (solute carrier family 25 member 24)
- SP3 (Sp3 transcription factor)
- SPAG1 (sperm associated antigen 1)
- STAC (SH3 and cysteine rich domain)
- TDRD7 (tudor domain containing 7)
- TINF2 (TERF1 interacting nuclear factor 2)
- TPCN1 (two pore segment channel 1)
- TSEN2 (tRNA splicing endonuclease subunit 2)
- TUBA3C (tubulin alpha 3c)
- TVP23B (trans-golgi network vesicle protein 23 homolog B)
- UBXN2B (UBX domain protein 2B)
- UFM1 (ubiquitin fold modifier 1)
- UGDH (UDP-glucose 6-dehydrogenase)
- UNG (uracil DNA glycosylase)
- VPS4B (vacuolar protein sorting 4 homolog B)
- WASF1 (WASP family member 1)
- WDR11 (WD repeat domain 11)
- WDR47 (WD repeat domain 47)
- WLS (Wnt ligand secretion mediator)
- WRN (WRN RecQ like helicase)
- YAP1 (Yes1 associated transcriptional regulator)
- ZMYM3 (zinc finger MYM-type containing 3)
- ZNF189 (zinc finger protein 189)
- ZNF580 (zinc finger protein 580)
